# LJP008 PC3 24H-I-BET-0.12

Organism: Homo sapiens
Source: Enrichr library LINCS L1000 Chem Pert
Set type: genes differentially expressed after treatment with a drug or compound
Resource: https://clue.io/

Up-regulated or higher (60):
ALDOA, ATP2B1, BASP1, BIK, CA2, CALM1, CCDC85B, CEP15, CIRBP, CLGN, CXCL13, DAAM2, DACH1, DLK1, EFCAB14, ENO1, ETS2, FTH1, GRB7, GRN, H1-2, H2AC6, H2BC12L, H3C10, HEATR1,
HIPK1, HOXB6, HSPD1, IFI27, JMJD6, KLF10, MAFF, MCL1, MLF1, MMP1, NRGN, PCK1, POLG2, PPP3CA, PRKACB, RGS2, RHOB, RYBP, SF3B1, SGK1, SKAP2, SLC25A14, SPTSSA, SST, TARP,
TFAP2B, TLR4, TMSB15A, TOB2, TOX3, TPST2, TSC22D1, TSPAN8, VDAC1, VNN1

Down-regulated or lower (84):
- AKR1C2 (aldo-keto reductase family 1 member C2)
- PLAC8 (placenta associated 8)
- CLEC2B (C-type lectin domain family 2 member B)
- ECHDC2 (enoyl-CoA hydratase domain containing 2)
- IGFBP5 (insulin like growth factor binding protein 5)
- SLC47A1 (solute carrier family 47 member 1)
- MDK (midkine)
- SERPINA3 (serpin family A member 3)
- SMARCC1 (SWI/SNF related BAF chromatin remodeling complex subunit C1)
- ACTG2 (actin gamma 2, smooth muscle)
- LUM (lumican)
- CX3CL1 (C-X3-C motif chemokine ligand 1)
- S100A2 (S100 calcium binding protein A2)
- LPL (lipoprotein lipase)
- ARHGAP32 (Rho GTPase activating protein 32)
- TMT1A (thiol methyltransferase 1A)
- ABCC3 (ATP binding cassette subfamily C member 3)
- APOC1 (apolipoprotein C1)
- LEF1 (lymphoid enhancer binding factor 1)
- ANO1 (anoctamin 1)
- GPX3 (glutathione peroxidase 3)
- PSMB8 (proteasome 20S subunit beta 8)
- COL9A3 (collagen type IX alpha 3 chain)
- BEX1 (brain expressed X-linked 1)
- C3 (complement C3)
- TRIM14 (tripartite motif containing 14)
- HEG1 (heart development protein with EGF like domains 1)
- CA12 (carbonic anhydrase 12)
- TF (transferrin)
- LYZ (lysozyme)
- PTPRC (protein tyrosine phosphatase receptor type C)
- ARHGEF6 (Rac/Cdc42 guanine nucleotide exchange factor 6)
- ECM1 (extracellular matrix protein 1)
- PIGB (phosphatidylinositol glycan anchor biosynthesis class B)
- MGP (matrix Gla protein)
- PLN (phospholamban)
- PCNA (proliferating cell nuclear antigen)
- LIPA (lipase A, lysosomal acid type)
- POSTN (periostin)
- IGFBP3 (insulin like growth factor binding protein 3)
- KRT23 (keratin 23)
- TM4SF1 (transmembrane 4 L six family member 1)
- IGL (immunoglobulin lambda locus)
- SCNN1A (sodium channel epithelial 1 subunit alpha)
- PRSS2 (serine protease 2)
- CTSB (cathepsin B)
- EXOSC4 (exosome component 4)
- NT5E (5'-nucleotidase ecto)
- RNF128 (ring finger protein 128)
- LOX (lysyl oxidase)
- PLAAT4 (phospholipase A and acyltransferase 4)
- CRYAB (crystallin alpha B)
- ASPN (asporin)
- SERPINB5 (serpin family B member 5)
- S100A4 (S100 calcium binding protein A4)
- ARHGDIB (Rho GDP dissociation inhibitor beta)
- PCLAF (PCNA clamp associated factor)
- CFI (complement factor I)
- COBL (cordon-bleu WH2 repeat protein)
- TNFAIP6 (TNF alpha induced protein 6)
- ODAM (odontogenic, ameloblast associated)
- TRIM22 (tripartite motif containing 22)
- SFRP1 (secreted frizzled related protein 1)
- RAD23B (RAD23 nucleotide excision repair protein B)
- ITGB2 (integrin subunit beta 2)
- KRT6B (keratin 6B)
- STAP2 (signal transducing adaptor family member 2)
- SPRR1A (small proline rich protein 1A)
- BBOX1 (gamma-butyrobetaine hydroxylase 1)
- TLK2 (tousled like kinase 2)
- CSAD (cysteine sulfinic acid decarboxylase)
- HOPX (HOP homeobox)
- APOC2 (apolipoprotein C2)
- ASS1 (argininosuccinate synthase 1)
- CCND2 (cyclin D2)
- FABP7 (fatty acid binding protein 7)
- ZHX2 (zinc fingers and homeoboxes 2)
- GSAP (gamma-secretase activating protein)
- PON2 (paraoxonase 2)
- IL1B (interleukin 1 beta)
- KRT15 (keratin 15)
- SPRR1B (small proline rich protein 1B)
- TYMS (thymidylate synthetase)
- SALL1 (spalt like transcription factor 1)
